Gene list: meropenem-3564
Species: Homo sapiens
Database: Harmonizome dataset CMAP Signatures of Differentially Expressed Genes for Small Molecules
Set type: small molecule perturbation
Association: gene-small molecule associations by differential expression of gene following small molecule perturbation
Measurement: gene expression by microarray

Increased expression (99):
- ACRV1 (acrosomal vesicle protein 1)
- ACSBG2 (acyl-CoA synthetase bubblegum family member 2)
- ADAP1 (ArfGAP with dual PH domains 1)
- AFF2 (ALF transcription elongation factor 2)
- AKAP4 (A-kinase anchoring protein 4)
- ARC (activity regulated cytoskeleton associated protein)
- ARHGAP33 (Rho GTPase activating protein 33)
- ARID1A (AT-rich interaction domain 1A)
- ATP2B4 (ATPase plasma membrane Ca2+ transporting 4)
- BCL2 (BCL2 apoptosis regulator)
- BLNK (B cell linker)
- C3 (complement C3)
- CA1 (carbonic anhydrase 1)
- CA4 (carbonic anhydrase 4)
- CACNA1D (calcium voltage-gated channel subunit alpha1 D)
- CALML3 (calmodulin like 3)
- CASP2 (caspase 2)
- CASP8 (caspase 8)
- CCDC57 (coiled-coil domain containing 57)
- CDK19 (cyclin dependent kinase 19)
- CLGN (calmegin)
- CNKSR2 (connector enhancer of kinase suppressor of Ras 2)
- COX6A2 (cytochrome c oxidase subunit 6A2)
- CPLANE1 (ciliogenesis and planar polarity effector complex subunit 1)
- CRMP1 (collapsin response mediator protein 1)
- CTBP2 (C-terminal binding protein 2)
- CYLD (CYLD lysine 63 deubiquitinase)
- CYP4F11 (cytochrome P450 family 4 subfamily F member 11)
- DLGAP4 (DLG associated protein 4)
- DMBT1 (deleted in malignant brain tumors 1)
- DRD2 (dopamine receptor D2)
- EDNRB (endothelin receptor type B)
- EFNB3 (ephrin B3)
- EGFR (epidermal growth factor receptor)
- EPB41L5 (erythrocyte membrane protein band 4.1 like 5)
- EPN1 (epsin 1)
- FAM76A (family with sequence similarity 76 member A)
- FKBP8 (FKBP prolyl isomerase 8)
- FOXN3 (forkhead box N3)
- GADD45GIP1 (GADD45G interacting protein 1)
- GOLGA6A (golgin A6 family member A)
- GPER1 (G protein-coupled estrogen receptor 1)
- H3C6 (H3 clustered histone 6)
- HDC (histidine decarboxylase)
- HERC2P3 (HERC2 pseudogene 3)
- HERC5 (HECT and RLD domain containing E3 ubiquitin protein ligase 5)
- HLA-DPA1 (major histocompatibility complex, class II, DP alpha 1)
- HOXA10 (homeobox A10)
- ITGA2B (integrin subunit alpha 2b)
- ITGA7 (integrin subunit alpha 7)
- KCNAB1 (potassium voltage-gated channel subfamily A regulatory beta subunit 1)
- KCNAB2 (potassium voltage-gated channel subfamily A regulatory beta subunit 2)
- KHK (ketohexokinase)
- LAMC2 (laminin subunit gamma 2)
- LAX1 (lymphocyte transmembrane adaptor 1)
- LILRB3 (leukocyte immunoglobulin like receptor B3)
- LMO1 (LIM domain only 1)
- LTBP2 (latent transforming growth factor beta binding protein 2)
- LZTR1 (leucine zipper like post translational regulator 1)
- MAP2K5 (mitogen-activated protein kinase kinase 5)
- MAP3K13 (mitogen-activated protein kinase kinase kinase 13)
- MBNL2 (muscleblind like splicing regulator 2)
- MIER2 (MIER family member 2)
- MMP25 (matrix metallopeptidase 25)
- MYOZ1 (myozenin 1)
- NDOR1 (NADPH dependent diflavin oxidoreductase 1)
- NF1 (neurofibromin 1)
- NRN1 (neuritin 1)
- OR1G1 (olfactory receptor family 1 subfamily G member 1)
- PAX5 (paired box 5)
- PDCD4 (programmed cell death 4)
- PDE4B (phosphodiesterase 4B)
- PQBP1 (polyglutamine binding protein 1)
- PRODH (proline dehydrogenase 1)
- PSCA (prostate stem cell antigen)
- RARRES2 (retinoic acid receptor responder 2)
- RFTN1 (raftlin, lipid raft linker 1)
- RIMS2 (regulating synaptic membrane exocytosis 2)
- RPL23AP53 (ribosomal protein L23a pseudogene 53)
- RSU1 (Ras suppressor protein 1)
- S100A1 (S100 calcium binding protein A1)
- SLC12A3 (solute carrier family 12 member 3)
- SLC26A6 (solute carrier family 26 member 6)
- SLC6A2 (solute carrier family 6 member 2)
- SNCA (synuclein alpha)
- STK11 (serine/threonine kinase 11)
- SVIL (supervillin)
- TBXA2R (thromboxane A2 receptor)
- TENM1 (teneurin transmembrane protein 1)
- TENT5C (terminal nucleotidyltransferase 5C)
- TEX41 (testis expressed 41)
- THNSL2 (threonine synthase like 2)
- TNMD (tenomodulin)
- TRBC1 (T cell receptor beta constant 1)
- ULBP1 (UL16 binding protein 1)
- WT1-AS (WT1 antisense RNA)
- ZFP36L2 (ZFP36 like 2 zinc finger CCCH-type)
- ZNF493 (zinc finger protein 493)
- ZSCAN18 (zinc finger and SCAN domain containing 18)

Decreased expression (100):
KCNF1, CDK3, H4C6, CACNA1H, CORT, PIM2, SYCP2, INTS9, SEMA4D, RNF126P1, CLDN9, BAHCC1, CHST10, SIL1, F2R, SMPDL3B, FBXL7, PLXNA3, USB1, NOCT, APOD, LRRC61, ARHGEF17, MYO1F, AP4M1,
RNF2, LRP2, TTC23, TUBG2, BBS7, ZKSCAN3, ISYNA1, NPM3, OPA3, HSD17B1, DSCAM, ECHDC2, PRMT7, CDC34, C1orf159, ZNF573, KLK5, MBTPS2, ERN2, MICAL1, NDE1, KREMEN2, FER, COG4, ERMAP,
LAMB3, CDKL3, KIAA0319L, KDM5C, SLC25A22, GAB2, FAAP100, CHST7, ELP3, DNAJB2, GFPT2, RBM42, SERPINH1, MAP3K6, MEFV, CUZD1, ACTL8, SERGEF, QTRT1, CXADR, CLCF1, CEP85, PGP, FAAH, BAHD1,
GBP2, LIN7A, PTK6, ZMAT5, LMO2, PCDHB8, NUDT2, ROM1, MACROH2A2, ZNF408, RAD54L2, CPTP, CD82, GPR176, H4C4, RNF31, AAAS, LRCH1, SGCG, C19orf73, PLD3, C5AR2, CUL9, PCYT2, GCNT1
